Organism: Mus musculus (genes given as human orthologs)
Source: Harmonizome dataset RummaGEO Gene Perturbation Signatures
Set type: gene perturbation
Association: gene-gene perturbation associations by differential expression of genes across RNA-seq samples from NCBI GEO
Measurement: gene expression by RNA-seq

Increased expression (1129):
EYA4, TFE3, ZC3H12A, RPS6, SLC25A5, PMAIP1, RAP1B, ASPH, AIF1, PICALM, AHR, FTL, SON, RPL27, LAMP2, CIROZ, SEMA4D, SF1, TRAF5, SRSF7, SLC7A8, COLGALT1, ALB, NMT1, ERP29,
LMO2, PLA2G4A, CR1L, ARHGAP45, S100A8, PTGS1, BLTP3A, ZNF384, RHOQ, DUSP5, NRBF2, CTDP1, ZNF622, PDE3B, CCDC169, SOX15, STX11, ZFAND5, HNRNPAB, IFNAR2, DAGLB, HILPDA, BAG3, ARHGAP27, MAP2K3,
ATP2B1, RNASEL, IRAK2, LRCH4, FAM133B, RPL30, RNF166, PLCL2, FES, SRSF5, SCAF11, LRRFIP1, LCP1, RPL11, IPO7, ARL8B, ZNF710, RHOBTB1, CD53, UBR4, DDX21, RAPGEF5, PCNA, HLA-DQA1, TNIP1,
CCL2, CSF2RB, MAF, RPLP2, TNF, SNX8, MACF1, ASB2, LPL, RPS8, CD83, PLEKHO1, PCF11, RPS26, RASSF4, IFI27L2, FHL3, RHOG, COPS4, DYRK1A, MVP, TLR2, ARL5C, PLA2G15, U2AF2,
ARPC1B, PIK3R1, BRI3, STXBP3, GBA1, TANK, MED11, SLC10A3, TNIP2, SH3BGRL3, FGR, PCYT1A, CBL, RUNX1, ABCA9, RNF19B, MKNK1, PRCP, BIRC2, CRYBG3, LRRC25, IER3, FMNL1, AHNAK, PADI2,
SNX18, B2M, CTSS, SRRM2, LGALS8, CARD19, IL12RB2, RAC1, IGF2BP2, PACC1, MX1, ZFP36, HAS3, LIMD2, PTGS2, MFSD1, TMEM50A, ELF1, ERLIN1, SLC3A2, DTNBP1, ATF4, SUN2, ARHGAP30, EIF5A,
ACTR3, PGD, SLC15A4, BCL2L11, M6PR, MTCL2, RPL9, MTDH, CRLF3, TRPV2, PTCHD1, ACBD3, ABI1, NDEL1, NFKBIZ, LYSET, ARHGAP17, RAP1GDS1, RAP2C, GNA12, RPL10, NPB, LARP1, FBXO40, BAZ1A,
RPS14, CLIC1, RPL12, BCOR, GDPD3, CTSH, DUSP2, ACSL4, MADCAM1, CX3CR1, SNX20, IL4R, CYRIB, CNDP2, RPS9, TGFBR2, ARHGDIA, LAPTM5, REL, RPS27A, SLC40A1, SLCO2B1, FTH1, LYN, RBPMS,
RHBDF2, RAB7A, GIT2, AFF4, TBC1D2B, RIN2, DOCK8, TET2, MAPK3, HERPUD1, P2RY6, SELPLG, EPSTI1, TTC7A, KRCC1, TLN1, SHC1, SFPQ, KITLG, FAM91A1, GNS, GPR157, NCF2, NFKBIB, THEMIS2,
GABPB1, RPS15A, SLC25A25, STK24, CSF1R, MYO1E, DDX3X, ZBTB7A, CASP8, CTSA, GRAMD1A, MARCKSL1, HPGDS, PPIA, BAG1, RPL23, RASGRP3, ARHGAP22, YKT6, FSCN1, CLN8, TENT2, RNF114, RIOK3, RASGEF1B,
INTS6, SH3BP2, TEP1, RASAL3, CYBA, HCLS1, RPS4X, ARID3A, RPL37A, RCSD1, IL16, CD40, GPBP1, ATF3, WAS, RGS18, RNF213, ROCK2, PLEKHG2, NFAM1, PNPLA2, LPIN2, LASP1, FLNB, MYO1B,
SKIL, IL6R, BLVRB, VAMP8, NOTCH2, TXNRD1, IK, CASS4, PMEPA1, GAS2L3, ARHGAP18, BIN1, USP12, FNIP2, SUSD6, ACP2, YJU2, TBC1D9, RHOB, NIP7, LONRF3, RPL23A, ARHGAP9, STARD3, LGALS3BP,
MTMR14, COMT, TCIRG1, IL1B, PTPN2, RGL1, ARHGEF6, AKNA, PARVB, RAVER1, TRAF2, TSPAN33, TNFAIP3, TNFRSF11A, EEF1B2, DIAPH2, ELF2, RBM3, MOGS, JUNB, RPS21, KANSL1L, EHD4, DONSON, ACER3,
NPC2, ARHGAP4, LRRC3, HAVCR2, RPS18, USP16, CLCF1, ZEB2, KCNRG, VDR, SMCR8, ANXA3, EIF2S1, ARRB2, PLAGL2, KLF6, PCBP1, RPL21, USP9X, JMJD1C, TAX1BP3, B3GNT2, CLN3, ACTR2, MILR1,
FAM107B, RELB, DEPP1, PAK2, RCAN1, H3-3B, TRIM8, UAP1L1, NUP98, ZFP36L1, H2AZ1, CSTB, CDC37, MARCHF7, C6orf62, FUS, CDC42EP2, CLIC4, LAG3, ITGB5, SLMAP, CLIP2, CD52, MAP7D1, RPS24,
NUMB, CDK6, ITGA6, STAT6, ARPC4, ATOX1, MEX3C, MOB1A, ING5, SDC4, PPP1R10, GMNN, TRIM47, VAV1, SERINC3, PTPRC, AKR1A1, AFF1, STAB1, PNPLA7, GRN, STAT5A, ADAP2, LITAF, TAGAP,
ZNF217, SYK, TPD52, TBC1D17, GHITM, TPP1, EEA1, TRPM2, RPL13A, CHD2, VPS26A, RPL32, FHOD1, RPS29, CMKLR1, SERP1, DAZAP2, SLC5A11, PIK3CB, POLD4, ARF1, NEURL3, ANXA7, RGS10, RRAGC,
ENTPD1, ETV3, GALNT7, TNFAIP2, LY86, LPCAT2, RPS11, PKNOX1, RBBP6, UNC13D, MEF2C, BASP1, DDX5, RILPL2, DTX4, RPS28, IQGAP1, STX7, ZNF516, FRMD4B, HLA-DMA, SELENOP, CERK, ARIH1, CFAP45,
ERBIN, MYO1H, SWAP70, EMP3, TMPRSS2, UBE2I, FKBP15, KCTD12, SMAP2, NEK7, UBE2J1, ATP6V1A, TBC1D10A, EPB41L2, REEP3, RASA4, TMOD3, EDEM1, EEF1A1, PLXDC2, CTSB, PFN1, HLA-DMB, RELA, CTTNBP2NL,
LCP2, MTHFS, RNASE4, PPARD, ANKRD13A, IFNGR1, MAFB, PRKCD, RBPJ, RPS19, PPP4R2, SLC9A9, OTULINL, EIF6, AUP1, CLN5, PLXDC1, RPL39, TRAF3, LIN54, CUX1, EFHD2, GAB2, TPM3, CMTM6,
RBM39, LARP4B, COTL1, PECAM1, GGTA1, SLC16A6, YWHAH, JAK1, FZD5, MBNL1, DOCK2, NHLRC3, CCR3, SFT2D2, RPLP1, MYO1F, NABP1, GAL3ST4, SLC29A3, GNG10, ACTG1, LAMP1, TGFBI, CD14, CYP4V2,
CHN2, UBE2F, IFNGR2, FRMD4A, EGR3, TMCC3, PIGV, CEBPA, WASF2, TGM2, IVNS1ABP, GTPBP4, NFAT5, RPL19, SMG9, CLTC, AVPR2, DCLRE1C, RPS25, ST3GAL5, NIBAN1, ATP6V1G1, ZC3H7A, LRRC8D, FURIN,
PPP1R2, ETS2, SRSF2, EVI2A, LIPH, CLCN7, RPL31, AZIN1, CDK12, PSAP, PABPC1, GSPT1, SNX29, LRRFIP2, CD84, CAPZA1, FCGRT, DMTF1, IL10RB, ATP8A2, ABL2, PWWP2B, NOD1, RPL10A, UBASH3B,
SQSTM1, MYO9B, EVI2B, ARF6, BCL10, C5AR2, NINJ1, ZNRF2, GUSB, POU2F2, COX7A2L, NXF1, PITPNA, KDM6B, MIF4GD, SLC35F6, ZFHX3, MLXIPL, TICAM1, SLC16A10, NAB2, PTPN18, CTSD, EXOSC3, ZNF385A,
C1QC, SNAP29, AGA, ASGR2, SF3B1, SH3PXD2A, ETF1, MOB3C, TAFA3, ZNF513, SALL1, SCARB2, C9orf72, HAPSTR1, SLF2, RPS17, CCDC50, CLINT1, RPL18, TMEM248, SGMS1, TMEM168, CD164, FLI1, TM4SF19,
DLST, ITM2B, DNMT3A, ST3GAL6, GZMB, CD5L, LRRK1, RPLP0, SLAMF6, DNM2, PRELID3B, SMAD3, PMP22, PLPBP, RPL8, ZC3HAV1, MMP12, TRIM26, MED7, MAML1, SMAD7, CCDC192, SLC23A2, APOBEC3H, CFL1,
RETREG1, MCL1, GFM2, TGIF1, BLNK, SCPEP1, RRBP1, UNC93B1, HNRNPUL1, FNIP1, FAS, AK2, SNX5, MSN, RAB32, C1QA, PPM1N, TPM4, M1AP, KCNK6, NFKBIE, N4BP1, HEATR5A, RPL4, PIK3AP1,
GGNBP2, RPS3A, IFRD1, CDKN1A, ITPRIPL2, TSLP, HDLBP, PTBP3, TTC17, VPS18, DDX6, EID3, DNAJC7, VRK1, LY6E, GDI2, F11R, NRP1, PPP2CA, MRC2, ACOX3, TYK2, PXN, BRK1, IRAG2,
TLR7, TMEM123, VASP, RAB11FIP1, HEBP1, VPS37B, SLC11A2, NRROS, FEZ2, SNAP23, CD86, GTF2A1, PLXNA4, DNAJB6, NKG7, PTP4A2, PELI1, USP8, ICAM1, LYST, ABCB1, ADGRE1, ANKRD44, TIRAP, TRPM4,
NES, BRD2, RPS10, MAPK6, PSD4, LIPA, MEF2A, KLHL6, MAP3K8, ZSWIM4, MERTK, CORO1A, RPL35A, RPS5, SLC61A1, C3AR1, CD74, CNOT1, TP53, CPEB4, PLD1, PBDC1, SLAMF7, PSME1, PIK3CD,
MAP3K11, ST3GAL1, OSBPL8, PTPRJ, HPS3, CFH, STARD8, PCDHA6, NAA20, JAK3, MTMR12, NFKBIA, PHYHD1, NCOA3, TMEM120A, EHD1, G3BP1, PTGER4, DNAJC13, SEC24A, MRPS18B, NFKB1, APOBEC1, RAB1A, TCN2,
PALD1, RPS16, IL1A, ARPC5, FAM13B, MYL6, CHD4, FRRS1, PATL1, IRF5, RALB, RPS23, DNASE2, KCNK13, FBRS, CCNL1, PLEK, MROH1, PPP1R18, PIEZO1, CFLAR, SRSF3, P2RY12, GPR132, RPL28,
MED13, GPR35, PPP1R11, CMTM3, GMIP, TRPT1, RGS2, GPATCH2L, ARHGEF1, TBXAS1, ARL4C, PTPRO, GIMAP1, TGFBR1, GPR34, TANC2, BATF, FCRL2, SLC38A1, IL10RA, EXOC5, KCMF1, TGFB1, CGAS, NDST2,
TLR9, BCL2L1, TMED2, KDM7A, NUPR1, IRF8, RPS3, IER5, CDK9, MAPK1IP1L, RABGEF1, CREB1, RASSF1, CYSLTR1, ARL5B, VCAM1, PACSIN2, DIP2B, HIVEP3, ARAP1, PTGR1, HSPA5, BTG2, PPP6R1, TACC1,
ATF6, ZNFX1, STK10, MYLIP, NFYA, SDCBP, CAP1, PIK3R5, GNAI3, ACAP2, PDGFA, PEDS1, RPL3, DUSP1, TSPAN14, DERL1, MAP2K2, SIRPA, EHBP1L1, SH3BP1, DAPP1, ATP6V1C1, DENND4A, CD63, ANXA5,
ARFGAP3, IGFBP4, ZC3H18, FLII, TYROBP, HVCN1, BCL6, CTSL, PVRIG, NSA2, RPS20, ELK3, TREX1, PLEKHO2, RPS2, RPL29, ESPL1, TMBIM1, EFNA4, CCDC86, HPGD, MLXIP, OPHN1, GABARAP, SH3GLB1,
FAU, PLIN2, RPS7, HNRNPF, ZNF703, ARID3B, MAN2B1, ANKHD1, NAPA, GOSR2, S100A10, KATNA1, NFKB2, TM6SF1, NADK, RPSA, TXNIP, CRK, CASTOR1, SYNGR2, TNFRSF1A, CYTH4, EPHA2, ALAS1, ATP6V1D,
BAIAP2L1, USP6NL, TICAM2, PFKFB3, CD68, ARPC2, CACUL1, TLR4, GNGT2, GPX1, WIPF1, DYRK2, PRDX1, PPP1R15A, NPL, ICOSLG, FOSL2, CD37, AMPD1, RAPGEF6, DOCK10, ADCY7, IL21R, SLC26A1, NUCLEOLIN,
PRKX, CCRL2, EIF4G2, UTP3, MFSD12, CD33, ADAM17, BTAF1, TFPI, INPP5D, FLCN, ZYX, VMP1, NRP2, MAT2A, COL27A1, UCP2, SERPINF1, UBE2D3, ARID1A, C1QB, WDR43, TOX4, TMSB4X, JAK2,
HS6ST1, GOLM1, PDCD6IP, GGA3, SRGAP2, NCF1, KMT2D, TBC1D1, SERTAD1, PTPN6, MAN1A1, RPS13, FMNL3, FGD3, CAST, CPD, RPL6, IL17RA, HMGA1, CYFIP1, TAPBP, EIF3A, USP25, RPL17, IFNAR1,
CLTA, NFKBID, PLCG2, ZC3H12C, HIVEP1, SPATA13, SLC31A2, RBM47, FYB1, EIF4A1, RAB8B, TRIB1, PEPD, TAB2, LGMN, PLOD1, LBX1, SYNCRIP, ELL2, ITPKB, CDC42, WDR26, TENT5C, TPP2, WNK1,
KHK, GRIPAP1, EEIG2, MIDEAS, JUP, TTC39B, RPL27A, HEXB, DENND4B, IKBKE, TMEM119, SLC7A7, MTMR6, SPARC, HMOX1, VDAC2, PTTG1, ATP6V0C, HEXA, GNL3, STING1, CSF1, PNP, RLIM, BMP2K,
AEBP2, SBNO2, ELMO1, MAGOHB, EIF5, UTF1, CITED2, FBXW11, SQOR, LPAR5, LACC1, APBB1IP, MAPKAPK2, PRKAB2, SPAG9, SMIM3, OTULIN, ZNF263, VPS37C, DGKD, NFE2L2, PIM1, BTG1, STK40, GSDMD,
PRMT2IP, BRD4, SMG1, CTSZ, UBE2H, ID2, C1orf54, CAPZB, OTUD1, ARAP3, PRKCH, ANG, VAMP3, MGAT4A, TMEM132A, P2RX4, UBXN4, WDR81, GPR137B, RPL26, RPL18A, CDS1, CAPZA2, SLC38A12, SLAMF8,
IFI30, NEK6, RREB1, KRAS, SOWAHC, PIP4K2A, TUT7, DOT1L, CD9, SH2B3, MYH9, PGS1, VSIR, MED1, GADD45B, GNA13, CREG1, PRPS1L1, CSRNP1, IKZF1, SSH2, RNF2, RPL14, ATP6V1B2, TRIM36,
RNF111, ZMYND15, IRAK4, OLFML3

Decreased expression (1137):
AAK1, ABCC5, ABCG4, ABHD2, ABI2, ABTB2, ACACA, ACAN, ACAP3, ACKR3, ACO2, ACOT11, ACOT12, ACOX1, ACSL3, ACSL6, ADAM11, ADAM12, ADAM22, ADAM23, ADAMTS5, ADAMTSL1, ADAMTSL3, ADARB2, ADCY2,
ADCY5, ADCYAP1R1, ADD2, ADGRB1, ADGRB2, ADGRB3, ADGRL1, ADGRL3, ADGRV1, ADORA1, AGAP1, AGAP2, AGFG1, AGGF1, AGPAT5, AGRN, AGT, AHDC1, AHI1, AK3, AKAP12, AKAP19, AKAP6, AKT3, AKTIP,
ALCAM, ALDH1L2, ALDH5A1, ALDH6A1, ALG2, AMOTL2, AMPD3, ANAPC2, ANK1, ANK2, ANK3, ANKRD28, ANKRD6, ANKS1B, ANO2, AP3B2, APBA2, APH1B, APLP1, APLP2, ARFGEF3, ARHGAP20, ARHGAP21, ARHGAP26, ARHGAP31,
ARHGAP33, ARHGAP35, ARHGAP44, ARHGEF26, ARHGEF4, ARHGEF9, ARK2C, ARL14EP, ARL2BP, ARL4A, ARMCX4, ARMH4, ARNT2, ARPP21, ARSJ, ASAP2, ASCL1, ASIC1, ASIC2, ASIC4, ASNS, ASPDH, ASPHD2, ASRGL1, ASTE1,
ASTN1, ASTN2, ASXL3, ATAT1, ATCAY, ATG9A, ATOSA, ATP1A3, ATP1B1, ATP1B2, ATP6V0E2, ATP9A, ATRN, AUTS2, AXIN2, B3GAT1, B3GAT2, B9D1, BAALC, BCAN, BCAS1, BCAT1, BCL2L2, BCR, BDKRB2,
BEX2, BEX4, BICD1, BMERB1, BPGM, BRD8, BRICD5, BRINP1, BRINP2, BRINP3, BRSK1, BRSK2, BTBD1, BTBD3, BTRC, C14orf132, C1GALT1, C1orf21, C1QL1, C2CD5, C2orf69, C3orf52, C6orf136, CA10, CA11,
CACNA1A, CACNA1C, CACNA1E, CACNA2D1, CACNA2D3, CACNG4, CACNG7, CADM2, CADM3, CADM4, CADPS, CADPS2, CALCRL, CAMK2B, CAMK2N2, CAMSAP2, CAMTA1, CAP2, CASK, CASKIN1, CASKIN2, CASTOR2, CAVIN3, CBARP, CBX3,
CBX5, CC2D2A, CCDC88C, CCSER2, CDC37L1, CDC42BPA, CDC42EP1, CDH10, CDH11, CDH13, CDH18, CDH2, CDH24, CDK5R2, CDKL5, CDO1, CEP20, CFAP47, CHADL, CHD5, CHGB, CHPF, CHRD, CHRM1, CHRNA4,
CHST10, CHST11, CIMAP1D, CIPC, CISD1, CIT, CKB, CLASP2, CLCN3, CLDN12, CLEC2L, CLIP3, CLPB, CLSTN1, CLSTN2, CLSTN3, CLU, CMTM4, CNIH2, CNKSR2, CNN3, CNTFR, CNTLN, CNTN1, COBL,
COBLL1, COL11A2, CPE, CPEB3, CPNE2, CPQ, CPT1C, CRACD, CREBL2, CREBRF, CREG2, CRISPLD2, CSMD1, CSMD2, CSPG5, CSRNP3, CTDSPL, CTNNA2, CTNND2, CTTNBP2, CTXN1, CUEDC1, CXADR, CYFIP2, DAAM1,
DAG1, DBI, DCC, DCLK1, DCLK2, DDAH1, DDHD1, DENND11, DENND5B, DGKB, DGKK, DHCR24, DIO2, DIPK1C, DISP2, DISP3, DIXDC1, DLG3, DLGAP1, DLL1, DMD, DMRTB1, DNAAF9, DNAH11, DNAH5,
DNAL1, DNER, DNM1, DNM3, DOCK3, DOCK9, DOK6, DPP6, DPYSL3, DSCAM, DSCAML1, DTNA, DTX1, DZANK1, DZIP1, ECE1, EDA2R, EDIL3, EDNRB, EEF1A2, EEIG1, EFR3B, EHBP1, EHD3, EIF5A2,
ELAVL3, ELAVL4, ELFN1, ELFN2, ELMOD1, ELOVL4, ELOVL5, ELOVL6, EMC10, EML5, EMSY, ENAH, ENPP2, ENPP5, ENTPD5, EPAS1, EPDR1, EPHA4, EPHA5, EPM2AIP1, EPN2, ERBB4, ERG28, EVI5, EVI5L,
F2R, FADS1, FADS2, FADS6, FAIM2, FAM110B, FAM124A, FAM171B, FAM174B, FAM181B, FAM234B, FARP1, FASN, FAT1, FAT4, FBLN7, FBP1, FBXL16, FBXO21, FBXO7, FBXO8, FERMT2, FEZ1, FGD1, FGF11,
FGF12, FGFR1, FHL1, FHL2, FIP1L1, FITM2, FLRT1, FMN2, FMNL2, FNDC4, FOLH1, FOXG1, FRMD5, FRY, FRZB, FSD1, FSTL5, FXYD6, FYN, FZD2, FZD3, FZD9, GABBR1, GABRB3, GABRE,
GABRG3, GAL3ST1, GAL3ST3, GALNT16, GDAP1, GFOD1, GFPT2, GFRA1, GFRA2, GGT1, GGT7, GJC3, GLG1, GLRB, GM2A, GNAL, GNAO1, GNAZ, GNB4, GNG3, GNG4, GNPTAB, GOLIM4, GOLM2, GPC1,
GPHN, GPLD1, GPM6A, GPR137C, GPR161, GPR17, GPR173, GPR37L1, GPRASP1, GPRASP2, GPRASP3, GPSM2, GPT2, GPX7, GRAMD1B, GRB14, GRIA1, GRIA2, GRIA3, GRIA4, GRID1, GRID2, GRID2IP, GRIK3, GRIK5,
GRIN2D, GRIN3A, GRK5, GRM3, GRM7, GSN, GSX1, GTF3C1, GUCY1A1, GUCY1B1, GUCY2F, GYG1, GZF1, HAP1, HDGFL3, HEPACAM, HHIPL1, HIP1, HLF, HMGCS1, HOMER2, HOOK1, HRK, HS2ST1, HSD17B7,
HSF2, HSPA4L, HSPG2, HTRA3, HUNK, ICA1, ID4, IDI1, IFT57, IFTAP, IGDCC4, IGSF1, IGSF10, IGSF21, IGSF9B, IKZF4, IL1RAP, IL1RAPL1, INA, INKA2, INPP5F, IRAK1BP1, IRS1, IRX1, ITGA8,
ITGB8, JAKMIP2, JAM2, JAM3, JMY, KALRN, KANK1, KAZN, KBTBD11, KCNA1, KCNA2, KCNA6, KCNB1, KCNC3, KCND2, KCND3, KCNH8, KCNIP1, KCNIP3, KCNJ10, KCNJ16, KCNK1, KCNMA1, KCNMB4, KCNQ2,
KCNQ5, KCTD1, KCTD17, KDM4C, KIAA1549, KIAA1549L, KIAA1958, KIDINS220, KIF1A, KIF1B, KIF21A, KIF26B, KIF3A, KIF3C, KIF5A, KIF5C, KIFBP, KIFC3, KLC3, KLHDC10, KLHDC2, KLHL13, KLHL32, KLHL42, KLHL5,
KSR2, LAMA4, LAMC1, LBH, LIMCH1, LIMS2, LINGO1, LMBR1, LMO3, LMTK2, LNX1, LOC124904660, LOC728392, LONRF2, LOXL1, LRP11, LRP1B, LRP3, LRP4, LRRC1, LRRC4, LRRC49, LRRC4B, LRRC4C, LRRC7,
LRRC8B, LRRN1, LRRN2, LRRTM1, LRRTM2, LRRTM3, LRRTM4, LSAMP, LSM7, LTBP1, LTBP3, LTBP4, LYPD1, LYRM4, LZTFL1, MACO1, MACROH2A2, MAGED1, MAGEE1, MAGI2, MANEAL, MAOA, MAP1A, MAP1B, MAP2,
MAP3K10, MAPK10, MAPK9, MAPT, MASP1, MAST1, MATCAP2, MB21D2, MBOAT2, MCF2L, MDGA2, MDK, ME1, ME3, MED9, MEGF10, MEGF11, MEIS2, MEST, METRN, METTL26, METTL9, MFF, MFSD6, MGAT5B,
MGLL, MICU3, MINAR2, MMD2, MMP15, MMP16, MMP17, MMP2, MMP24, MORN4, MPP2, MPZL1, MRPL18, MRTFB, MSANTD3, MSI1, MSRB3, MTCL3, MTSS2, MTURN, MXD4, MYCL, MYCN, MYO10, MYO16,
MYO5A, MYO6, MYT1L, NAALADL2, NACC2, NALCN, NALF1, NAP1L2, NAP1L5, NAV1, NBEA, NCALD, NCAM1, NCAM2, NCAN, NCDN, NCKAP1, NCKAP5, NCOA1, NDN, NDRG2, NDRG3, NDRG4, NDST1, NEBL,
NECTIN1, NECTIN3, NEDD4, NEGR1, NEO1, NETO1, NEU4, NFASC, NFIA, NFIB, NFIX, NHSL3, NIM1K, NINJ2, NIPAL2, NKD1, NLGN1, NLGN2, NLGN3, NMNAT2, NNAT, NOG, NOL4, NOVA1, NOVA2,
NPDC1, NPR2, NR1D1, NR2E1, NRBP2, NRCAM, NRG1, NRXN1, NRXN2, NRXN3, NSG1, NSG2, NSMF, NTM, NTN1, NTN4, NTRK2, NTRK3, NTSR2, NUP210, NXPE4, OGT, OLFM1, OLFM3, OLFML2A,
OMG, OPCML, OPRL1, OR52R1, P2RY1, P4HTM, PALM, PANK1, PAPSS1, PAQR8, PARD3, PARD6G, PARM1, PBK, PBX1, PCBP3, PCBP4, PCDH1, PCDH10, PCDH15, PCDH17, PCDH19, PCDH7, PCDH9, PCDHB2,
PCDHGB1, PCDHGC3, PCDHGC4, PCLO, PCMTD2, PCP4, PCSK1N, PCYOX1, PCYT1B, PDE3A, PDE4D, PDE7B, PDE9A, PDGFD, PDPN, PDZD2, PFKM, PFKP, PGAP4, PGM2L1, PGP, PGRMC2, PHACTR3, PHF6, PHLDB2,
PHLPP1, PHPT1, PHYHIPL, PIANP, PIGT, PIK3IP1, PIK3R3, PIP4P2, PJA2, PKIA, PKMYT1, PKNOX2, PLAAT3, PLCB1, PLCB4, PLEKHA6, PLEKHB1, PLEKHF1, PLEKHG1, PLLP, PLPP3, PLPP4, PLPPR4, PLS3, PLSCR4,
PLXNA2, PLXNA3, PLXNB3, PNKD, PNLIP, PNMA8A, PNMA8B, PODXL2, POLR3H, PORCN, POU3F2, POU3F3, PPARGC1A, PPDPF, PPFIA2, PPFIBP1, PPP1R14C, PPP1R16B, PPP2R2C, PPP2R3A, PPP4R4, PRELP, PREPL, PRICKLE2, PRIMA1,
PRKCQ, PRKCZ, PRKG2, PRNP, PRRT1, PRRX1, PRXL2A, PSD2, PSD3, PSIP1, PTCH1, PTCHD4, PTER, PTK2, PTN, PTOV1, PTPDC1, PTPN14, PTPN4, PTPN5, PTPRD, PTPRF, PTPRK, PTPRN, PTPRN2,
PTPRS, PTPRT, PTPRU, PXDN, PYGO1, QPCT, QTRT2, RAB33B, RAB39B, RALYL, RAMP1, RAP1GAP, RAP2A, RASGRF1, RBFOX2, RCAN2, REV3L, RFTN2, RFX4, RGCC, RGS4, RGS7, RGS7BP, RHOBTB3, RIC3,
RIC8B, RIMS2, RIPPLY2, RIT2, RNF144A, RNF152, RNF182, ROBO1, RORA, RPH3A, RRAGD, RRM2, RTN1, RTN3, RUNDC3A, RYK, S100A1, S100A13, S100A16, S100B, SACS, SALL2, SAMD12, SAMD14, SAMD4A,
SAPCD1, SASH1, SATB1, SBK1, SCAMP5, SCAPER, SCCPDH, SCFD2, SCG3, SCN2A, SCN3A, SCN3B, SCN8A, SCRG1, SDC2, SDC3, SEC22C, SELENOI, SEMA5A, SEMA6A, SEMA6D, SEPTIN8, SERINC5, SERTAD4, SESN3,
SESTD1, SETBP1, SETD7, SEZ6, SEZ6L, SFXN5, SGIP1, SGO2, SGSM1, SGTB, SH3BP4, SH3D19, SH3GL2, SH3RF1, SH3RF3, SH3YL1, SHANK2, SHC2, SHC4, SHISA7, SHISA9, SHISAL1, SHROOM2, SLAIN1, SLC13A5,
SLC16A14, SLC1A1, SLC1A2, SLC1A3, SLC1A4, SLC22A17, SLC22A23, SLC25A12, SLC25A23, SLC30A10, SLC35F1, SLC38A3, SLC44A1, SLC4A10, SLC5A7, SLC6A1, SLC6A11, SLC6A8, SLC6A9, SLC8A2, SLC9A6, SLITRK1, SLITRK3, SLITRK5, SMIM32,
SMOC1, SMPD1, SNAP47, SNAP91, SNRPN, SNURF, SNX22, SNX25, SORBS2, SORCS1, SOWAHA, SOX10, SOX11, SOX21, SOX5, SOX6, SPARCL1, SPON1, SPRED3, SPRN, SRGAP3, SSTR1, ST7, ST8SIA1, STAM,
STARD13, STARD7, STEAP2, STIM2, STK32A, STK33, STK39, STOX2, STRBP, STX1B, STXBP1, SULF2, SUSD4, SYBU, SYDE1, SYDE2, SYN1, SYN2, SYNE1, SYNE2, SYNGAP1, SYNGR3, SYNM, SYT11, SYT14,
SYT3, SYT4, SYTL2, TAF9B, TAFA1, TAFA4, TAGLN3, TANC1, TCAF1, TCEAL5, TCTN2, TEAD1, TECR, TENM2, TENM3, TET1, TGFA, TGFB2, THAP12, THRA, THSD4, TIMP3, TIMP4, TLCD3A, TLCD5,
TMEM100, TMEM106B, TMEM132B, TMEM132D, TMEM163, TMEM178B, TMEM179, TMEM200A, TMEM229A, TMEM254, TMEM255A, TMEM255B, TMEM263, TMEM35A, TMEM47, TMEM62, TMEM63B, TMEM9, TMOD2, TMPO, TMPRSS3, TNFRSF11B, TNIK, TNKS, TNRC18,
TNXB, TOB1, TOM1L2, TP53BP1, TPM1, TPRKB, TPST1, TRAM1L1, TRIB2, TRIM23, TRIM32, TRIM37, TRIM62, TRIM67, TRIM9, TRO, TRPC1, TSC22D1, TSHZ2, TSPAN3, TSPAN6, TSPAN7, TSPOAP1, TSPYL4, TTC3,
TTYH1, TUB, TUBA1A, TWSG1, TXNDC16, UBA2, UGGT2, UNC13C, UNC5A, UNC5C, UNC79, UNC80, USP24, USP49, USP53, VAMP2, VAT1L, VCAN, VEGFA, VIPR2, VLDLR, VPS26B, VPS37D, VSNL1, VWA2,
VXN, WASF3, WIPI1, WNK2, WNK3, WRNIP1, WSCD1, WWTR1, XKR4, XPR1, XYLT1, ZBTB20, ZC3H12B, ZCCHC12, ZCCHC24, ZDHHC17, ZDHHC22, ZEB1, ZFP2, ZFTA, ZFYVE9, ZKSCAN1, ZKSCAN2, ZKSCAN8, ZMAT3,
ZNF219, ZNF23, ZNF287, ZNF354C, ZNF462, ZNF488, ZNF507, ZNF512B, ZNF664, ZNF704, ZNF827, ZSWIM5

Set: GSE210580_0_v_12_rag2_mouse
opc control pair cerebral cortex rag2 sex male vs microglia ko pair cerebral cortex rag2 / sex male (RummaGEO, )
Study: GSE210580
Link: https://rummageo.com/term-search?q=GSE210580
